Organism: Homo sapiens
Source: Harmonizome dataset Tahoe Therapeutics Tahoe 100M Perturbation Atlas
Set type: drug perturbation
Association: gene-drug perturbation associations by differential expression of gene following drug perturbation
Measurement: gene expression by RNA-seq

Increased expression (100):
GAPDH, GBE1, HSP90B1, TXNIP, MT2A, GOLGA4, RPS6, KTN1, P4HA1, HSP90AB1, AKAP9, ANKRD12, ITGA2, RPL21, DSPP, AKAP12, ZNF638, HNRNPU, CALM2, RPS12, VMP1, PCBP2, H1-4, BNIP3L, H1-2,
GOLGB1, PLOD2, ENO1, PDE4D, TPI1, PRELID2, RPS2, PDIA3, TMF1, PLAUR, CLU, PNISR, PPP1R15A, CTNNA1, SOS1, GFPT1, XRN1, PDIA4, PTBP3, UACA, SETD5, RPL23, HNRNPM, HADHA, RAB1A,
SUPT16H, P4HB, EPRS1, HILPDA, ZSWIM6, S100A9, SMC5, SON, ITGB1, FXR1, CALM1, RPL18, CSNK1A1, NUCKS1, BPTF, BBX, DDX6, ASPH, ZFP36, KIF1B, ATP13A3, NACA, MCL1, ATRX, SQSTM1,
SCAPER, AKAP10, STAT1, DDIT4, PUM1, ALCAM, ZFC3H1, TMTC2, PDXDC1, DSCAM, KLF6, BIRC3, SERF2, SSBP2, DOCK5, ZC3H13, MACROD2, AHCYL1, KDELR1, ATAD2, MIDN, RPL36, EHBP1, RNF24, SRSF4

Decreased expression (100):
- FAT1 (FAT atypical cadherin 1)
- PTMA (prothymosin alpha)
- NDRG1 (N-myc downstream regulated 1)
- LOC112694756 (uncharaterized LOC112694756)
- AHNAK (AHNAK nucleoprotein)
- TBC1D22A (TBC1 domain family member 22A)
- SCD (stearoyl-CoA desaturase)
- PKM (pyruvate kinase M1/2)
- RPL35A (ribosomal protein L35a)
- EEF2 (eukaryotic translation elongation factor 2)
- HNRNPA2B1 (heterogeneous nuclear ribonucleoprotein A2/B1)
- ERRFI1 (ERBB receptor feedback inhibitor 1)
- CCND1 (cyclin D1)
- DLG1 (discs large MAGUK scaffold protein 1)
- ACTN4 (actinin alpha 4)
- FTH1 (ferritin heavy chain 1)
- KRT8 (keratin 8)
- TMSB10 (thymosin beta 10)
- RPL4 (ribosomal protein L4)
- IARS1 (isoleucyl-tRNA synthetase 1)
- PHLDA1 (pleckstrin homology like domain family A member 1)
- ERO1A (endoplasmic reticulum oxidoreductase 1 alpha)
- PRRC2B (proline rich coiled-coil 2B)
- KPNB1 (karyopherin subunit beta 1)
- RPLP0 (ribosomal protein lateral stalk subunit P0)
- HMGA2 (high mobility group AT-hook 2)
- APBB2 (amyloid beta precursor protein binding family B member 2)
- SLC25A36 (solute carrier family 25 member 36)
- LPP (LIM domain containing preferred translocation partner in lipoma)
- ARL6IP1 (ARL6 interacting reticulophagy regulator 1)
- CNOT2 (CCR4-NOT transcription complex subunit 2)
- MED13L (mediator complex subunit 13L)
- SCARB1 (scavenger receptor class B member 1)
- HMGA1 (high mobility group AT-hook 1)
- ITGB4 (integrin subunit beta 4)
- MYH9 (myosin heavy chain 9)
- HLA-A (major histocompatibility complex, class I, A)
- TPM4 (tropomyosin 4)
- FHIT (fragile histidine triad diadenosine triphosphatase)
- SLC38A2 (solute carrier family 38 member 2)
- FAF1 (Fas associated factor 1)
- PGK1 (phosphoglycerate kinase 1)
- PAN3 (poly(A) specific ribonuclease subunit PAN3)
- RAD21 (RAD21 cohesin complex component)
- PABPC1 (poly(A) binding protein cytoplasmic 1)
- HOOK2 (hook microtubule tethering protein 2)
- CBX3 (chromobox 3)
- PLEC (plectin)
- GNPDA1 (glucosamine-6-phosphate deaminase 1)
- ANKRD11 (ankyrin repeat domain 11)
- TBL1XR1 (TBL1X/Y related 1)
- CACNB4 (calcium voltage-gated channel auxiliary subunit beta 4)
- MGAT5 (alpha-1,6-mannosylglycoprotein 6-beta-N-acetylglucosaminyltransferase)
- HNRNPD (heterogeneous nuclear ribonucleoprotein D)
- SH3BP4 (SH3 domain binding protein 4)
- ANXA2 (annexin A2)
- FRAS1 (Fraser extracellular matrix complex subunit 1)
- TAS2R14 (taste 2 receptor member 14)
- ARF4 (ARF GTPase 4)
- NPR2 (natriuretic peptide receptor 2)
- UBE2E2 (ubiquitin conjugating enzyme E2 E2)
- FLNB (filamin B)
- YEATS2 (YEATS domain containing 2)
- FLNA (filamin A)
- HNRNPK (heterogeneous nuclear ribonucleoprotein K)
- YBX1 (Y-box binding protein 1)
- TXNRD1 (thioredoxin reductase 1)
- SLCO1B3 (solute carrier organic anion transporter family member 1B3)
- RPS24 (ribosomal protein S24)
- ARF1 (ARF GTPase 1)
- CELF1 (CUGBP Elav-like family member 1)
- SLC2A1 (solute carrier family 2 member 1)
- PPP2R2A (protein phosphatase 2 regulatory subunit Balpha)
- KLF5 (KLF transcription factor 5)
- HOXB3 (homeobox B3)
- SERINC5 (serine incorporator 5)
- VDAC1 (voltage dependent anion channel 1)
- RREB1 (ras responsive element binding protein 1)
- GNB1 (G protein subunit beta 1)
- ASPM (assembly factor for spindle microtubules)
- KDM7A (lysine demethylase 7A)
- PERP (p53 apoptosis effector related to PMP22)
- RBM25 (RNA binding motif protein 25)
- SERBP1 (SERPINE1 mRNA binding protein 1)
- PPP2CA (protein phosphatase 2 catalytic subunit alpha)
- LMNA (lamin A/C)
- RNF213 (ring finger protein 213)
- TMEM123 (transmembrane protein 123)
- SPDYA (speedy/RINGO cell cycle regulator family member A)
- CCT4 (chaperonin containing TCP1 subunit 4)
- RHPN2 (rhophilin Rho GTPase binding protein 2)
- NOP58 (NOP58 ribonucleoprotein)
- UBE2I (ubiquitin conjugating enzyme E2 I)
- DYNC1H1 (dynein cytoplasmic 1 heavy chain 1)
- STRN3 (striatin 3)
- EEF1D (eukaryotic translation elongation factor 1 delta)
- R3HDM1 (R3H domain containing 1)
- ZFAND3 (zinc finger AN1-type containing 3)
- HSPD1 (heat shock protein family D (Hsp60) member 1)
- RNF43 (ring finger protein 43)

Set: Azithromycin (hydrate)_HCT15
Azithromycin (hydrate) perturbation in HCT15 cell line (Tahoe Therapeutics)
